Organism: Homo sapiens
Source: Enrichr library Disease Perturbations from GEO
Set type: genes differentially expressed in disease samples or models against controls
Resource: http://www.ncbi.nlm.nih.gov/geo/

Up-regulated or higher (317):
ADAR, ADGRE3, ADGRE5, AIF1, ALDH2, ALOX5AP, ANXA2, APEX1, APLP2, APMAP, ARCN1, ARHGAP15, ARHGAP25, ARHGDIB, ARPC1B, ARPC2, ARPC3, ATF4, ATP5F1A, ATP5F1B, ATP5MC2, ATP5MG, ATP5PD, ATP6V1B2, ATP6V1E1,
ATP6V1F, BCAP31, BCL2A1, BIN2, BLCAP, CAB39, CAP1, CASP1, CAT, CCNDBP1, CD300LF, CD37, CD3D, CD48, CD53, CD63, CERS2, CHCHD2, CHMP2A, CHST15, CKLF, CLEC4E, CLIC1, CLTC, CMTM2,
COTL1, COX4I1, COX7A2L, CPPED1, CST7, CTSS, CXCR1, CXCR2, CXCR4, CYAT1, CYB5R4, DAD1, DBI, DENND2D, DPEP2, EEF1A1, EEF1G, EIF3D, EIF3E, EIF3H, EIF3I, EIF3K, EIF4B, ERP29, FAM32A,
FBL, FCER1G, FCGR1CP, FCGR3A, FGR, FPR1, FPR2, FRAT2, GABARAP, GAPDH, GDI2, GMFG, GMPR2, GNAS, GNLY, GTF2B, H2AC19, H3-3B, H3C10, HAUS4, HBA1, HBB, HBG2, HCAR3, HEBP2,
HEXB, HLA-B, HLA-DMA, HLA-DMB, HLA-DQA1, HLA-DQB1, HLA-DRA, HLA-DRB5, HLA-E, HLA-G, HLA-J, HNRNPC, HSBP1, HSPA8, ICAM3, IFI30, IFITM3, IFNGR2, IGBP1, IGHG2, IGK, IGKV1OR2-108, IGKV4-1, IL1B, IQGAP1,
IRF1, IRF9, ITGB2, JAML, JCHAIN, KLRB1, LCP1, LDHA, LDHB, LITAF, LOC100133583, LOC652493, LST1, LTA4H, LYN, M6PR, MAPRE1, MCEMP1, MIR4435-2HG, MME, MPP1, MRFAP1L1, MSRB1, MT-CO2, MTPN,
MYADM, MYL6, NACA, NCF1, NCF1C, NCF2, NCOA4, NDUFA1, NDUFA12, NDUFB9, NDUFS2, NDUFS5, NEDD8, NELL2, NFE2, NFKB1, NONO, NOP10, NPC2, NPM1, NQO2, NRGN, ODC1, OST4, OXA1L,
P2RY13, PABPC1, PARK7, PECAM1, PF4, PFDN5, PGD, PGK1, PI3, PIK3CD, PLAAT4, PLBD1, PLEK, PLEKHO2, POLR2G, PPBP, PPIA, PPM1M, PRDX1, PRDX5, PRDX6, PRELID1, PRF1, PRKCH, PRPF8,
PSAP, PSMA1, PSMA6, PSMB3, PSMB4, PSMB8, PSMC1, PSME1, PTAFR, PTDSS1, PTENP1, PTPN6, PYGL, QARS, RAB31, RAB5IF, RACK1, RALB, RAN, RAP1B, RASSF2, RCSD1, RETREG3, RGS18, RHOA,
RNASE6, RNF13, RPL11, RPL12, RPL14, RPL17, RPL19, RPL22, RPL3, RPL35, RPL36A, RPL4, RPL5, RPL6, RPL7A, RPLP0, RPLP0P6, RPS3, RPS4Y1, RPS6, RPS7, RPS8, RTN3, S100P, SASH3,
SEC11A, SELL, SF3B5, SIGLEC10, SLA, SLC25A3, SLC25A5, SLC2A14, SLC38A2, SLC7A7, SMAP2, SNRPD2, SOD1, SORL1, SQOR, SRGN, SRP14, SSR2, STK10, SULF2, SUSD6, TAGLN2, TALDO1, TBC1D14, TGFBR2,
THEMIS2, TIPE2, TKT, TLR2, TM9SF2, TMBIM6, TMEM140, TMEM176A, TMEM176B, TMEM258, TPI1, TRAC, TRAJ17, TRANK1, TREM1, TRIP12, TSC22D3, TUBA1B, TUBA1C, TUBB, TUBB1, TXNDC5, TXNIP, UBA52, UBC,
UBE2L6, UBL5, UFC1, UQCRH, USP10, VAMP8, VCAN, VIM, WARS1, WBP1L, WDR83OS, XRCC5, XRCC6, YBX1, YPEL5, YWHAZ, ZFAS1

Down-regulated or lower (283):
ABHD17A, ACTG1, ACTN4, ACTR3, ADA2, ADM, APOBEC3A, ARHGAP4, ARHGAP45, ARHGEF18, ARRB2, ATG16L2, ATP6V0C, ATP6V0D1, B2M, BCL6, C16orf54, C5AR1, CALHM6, CAPZB, CARD8-AS1, CBX4, CCL5, CCR1, CD14,
CD3E, CD52, CD74, CD81, CD8A, CD99, CDIPT, CDKN1B, CEBPB, CEBPD, CFL1, CHI3L1, CHSY1, CIRBP, CLC, CMPK2, COL18A1, COX6C, COX8A, CSF2RB, CSK, CSNK1G2, CTDSP1, CXCL10, CXCL8,
CYBA, CYBC1, CYP4F3, DDX39B, DDX5, DDX60, DEFA3, DGKZ, DOK2, DUSP1, DUT, EEF1B2, EEF2, EFHD2, EIF3CL, EMP3, EPSTI1, EVL, F8A1, FAU, FCGR3B, FCMR, FGD2, FMNL1, FOS,
FTH1P5, FTL, GAA, GBP1, GCA, GDI1, GIMAP7, GNAI2, GNB2, GNG10, GNG5, GOLGA8H, GPR171, GZMH, GZMM, H3P6, HCK, HCST, HERC5, HGS, HLA-A, HLA-C, HLA-DPA1, HLA-DRB1, HLA-DRB4,
HMGN1, HMGN2, HNRNPH1, HSPA1A, HSPA6, ID2B, IER2, IFI16, IFI44L, IFI6, IFIT1, IFIT2, IFIT3, IFITM1, IFITM2, IL18RAP, IL2RG, IL32, IRF2BPL, ISG15, ISG20, ITGAX, ITGB2-AS1, ITM2B, JUNB,
JUND, KLF10, KLF2, LAMP3, LAP3, LAPTM5, LDLRAP1, LGALS2, LINC00623, LINC00926, LINC01000, LINC01002, LOC728825, LRCH4, LSP1, LTB, LTF, LY6E, LY75, LYSMD2, LYZ, MAEA, MED25, MID1IP1, MIR1244-3,
MKNK2, MMP25, MMP9, MNDA, MT-ATP6, MT-ND2, MT-ND3, MT-ND4, MT1E, MT1H, MT1HL1, MT1X, MT2A, MTCH1, MX1, MXD1, MYO1F, NDEL1, NDUFA3, NKG7, NLRC5, NOD2, NOP53, NPIPB5, NXF1,
OAS1, OASL, OAZ1, OLIG1, PARP12, PHF11, PI4KAP2, PKD1P1, PLAC8, PLSCR3, PPP1R18, PPT1, PRAM1, PROK2, PRR13, PRSS33, PSMB9, PTBP1, PTMA, R3HDM4, RAC2, RASGRP2, RGS19, RGS2, RNASEK,
RNF149, RNF44, RPL10A, RPL13, RPL18AP3, RPL21, RPL23A, RPL27, RPL27A, RPL28, RPL29, RPL30, RPL34, RPL38, RPL39, RPL41, RPLP1, RPS14, RPS15, RPS18, RPS19, RPS2, RPS23, RPS25, RPS26,
RPS27, RPS28, RPS29, RPS9, RSAD2, RTP4, S100A11, S100A4, S100A8, S100A9, SAMD9, SAMD9L, SAT1, SCO2, SDCBP, SECTM1, SEPTIN9, SIDT2, SIGIRR, SMDT1, SNHG6, SNRNP70, SNRPB, SPCS1, SRP19,
SRSF5, STAT1, STAT2, STMN3, SYTL1, TBC1D10C, TBCA, TCF7, TCIRG1, TCL1A, TMA7, TMEM123, TMSB10, TMSB4X, TNFAIP6, TNFSF10, TNFSF13B, TPT1, TRIM22, TUBA1A, TXNL4A, TYROBP, UBXN11, UCP2, WAS,
WASH2P, WASH3P, XAF1, YPEL3, ZAP70, ZFP36, ZNF580, ZYX

Gene list: autism spectrum disorder DOID-0060041 human GSE25507 sample 1030
Study: GSE25507
